Organism: Homo sapiens
Source: Enrichr library LINCS L1000 Chem Pert
Set type: genes differentially expressed after treatment with a drug or compound
Resource: https://clue.io/

Up-regulated or higher (81):
UBR7, NQO2, REEP4, OTOF, ATP6V0C, PLCE1, SLC27A3, C1orf56, MBNL1, ATP2C1, ANKRA2, CEP76, AASS, HSPA1L, DECR2, ITGB5, CD68, PAGR1, NR0B1, KAZN, AK2, VCL, ASAP2, PTPN12, KHDRBS3,
PAX4, PRY, LIMCH1, CDK17, CHCHD7, ZXDB, CYP3A43, TSR3, VIPAS39, EPHB2, IGHM, UBE3C, HUS1, IL13RA1, MVB12B, ATXN2L, EGF, ID3, CCKBR, PRPF18, ALG8, CPD, NPEPL1, HNMT, CDC40,
TGFB2, WASHC3, FGA, CLN5, KAT7, LOX, BNC2, PTK2B, ZWINT, ATP5PF, ADAMTS7, ACOT9, LILRB3, CBLL1, MSX1, KIF18B, ADCYAP1, IMPG1, DNMT1, HLA-F-AS1, KLHL26, ST8SIA3, TAFAZZIN, FSD1, S100A6,
HUNK, BET1, MLNR, NRXN3, ULK2, NRG1

Down-regulated or lower (67):
ABLIM1 ACAT2 ACOX1 ADAMTSL3 ADM ALCAM ANK1 AP3S2 APOE ARHGAP25 ARL3 ARMH3 ATG9A ATP2B1 ATP6V1B1 B4GALT3 BHMT2 CASP2 CCDC33 CCHCR1 CD40 CD6 CENPE CFLAR CHD5
CISD1 COQ8A CORO1A CREB3L1 CREBZF CSTF1 CYP2J2 CYP39A1 DEFB1 DEPDC5 DUSP3 DYRK1B EDEM1 EDEM3 EIF1AX EPHB1 EWSR1 FERMT2 FKBP15 GART H4C4 HK1 HMGCR INPP4A LSR
MAPKAPK5 METRN MFSD1 MRPS16 NALF2 OPLAH PIN1 POLE2 RAB11FIP2 RAB3GAP2 RETREG2 RRP12 SMYD3 TMCO1 USP7 YJU2 ZNF586

Set: CPC008 A375 24H-BRD-K48654774-10.0
